# Diphenhydramine-263 uM in DMSO-Rat-Primary rat hepatocytes-1d

Organism: Rattus norvegicus
Source: Enrichr library DrugMatrix
Set type: genes differentially expressed in rat or human cells and tissues after a compound
Resource: https://ntp.niehs.nih.gov/drugmatrix/

Up-regulated or higher (225):
Psph, Atp6v1f, Yars1, Ifrd1, Ube2j1, Gars1, Pgap6, Uso1, Fndc3a, Isg20l1, Osbp, Pdrg1, Ap1ar, Ttn, Abcf1, Sec22b, Rad23b, C17h6orf62-ps1, Lmbrd1, Atp6v1a, Psmd6, Gabarap, Abhd2, Wbp2, LOC100912041,
Gar1, Prps1, Rps20, Rpl10a, Nupr1, Psat1, Acy1, Cox5a, Tprg1l, Hbp1, Nifk, Commd9, Acly, Pip4p1, Dpm2, Zfp598, Pole4, Maml3, Itgb1bp1, Hadhb, Ppif, Gpnmb, Pelo, Arl8b, Tecpr1,
G0s2, Chchd3, Jtb, Tacr1, Pitrm1, Ntmt1, Glod5, Cnn3, Dnajc3, Nop58, Mapk6, Zwint, Dynll2, Atg12, Mat2b, Btg3, Atg101, Mvd, Ube2b, Rab11fip5, Rnps1, Timm10, Tmem147, Atf3, Slc3a2,
Yae1, Clta, Pdcd2, Slc25a33, Grhpr, Rps10, Lrrfip2, Hbs1l, P2ry2, Gspt1, Ssx2ip, Secisbp2l, Spns1, Eif4ebp1, Atp6v1c1, C9h2orf69, Ctsl, Lamtor1, Dohh, Casp4, Lars1, Uap1l1, Ciao2b, Cox17, Gdf15,
Cmss1, Ctsf, Alb, Gdi2, Ccng1, Ufsp2, Anapc11, Fmnl3, Cd63, Skap2, Arfgap3, Lamtor3, Nop53, Dnase2b, Gadd45a, Dennd5a, Eef1b2, Rnasek, Tmbim6, Fen1, Msmo1, Eri1, Stbd1, Bzw1, Gstp1,
Commd6, Slc7a5, Rab24, Pmm2, Eif5, Ube2g2, Arfrp1, Cisd3, Pgk1, Pcca, Rps3a, Pfdn2, Anpep, Klc1, Fabp1, Zfp142, Ppa1, Chchd4, Sars1, Golga4, Cnppd1, Spcs3, Tmem254, Sec11a, Timm8a1,
Fkbp1a, Mrpl27, Canx, Herpud1, Hspa5, Pacc1, Manba, Dgat2, C1qbp, Gtpbp2, Rpl29, Slc38a2, Mrps18b, Snx5, Etf1, Chac1, Dot1l, Rpl12, Nhej1, Rsad2, Spsb1, Sec11c, Pum3, Psmd4, Stk38,
Esam, Stmn1, Trir, Stx4, Slc17a5, Casp7, Bri3, RGD1565157, Rab5if, Plpp5, Siae, Mgmt, Rps5, Slc39a10, Sc5d, Mthfd2, Nme2, Rab5a, Mrpl53, Zfand2b, Srm, Klf6, Rpl23, Cks2, Adprs,
Trnt1, Wdr77, Fads3, Trappc2l, Eif2s2, Ypel3, Atp6v0b, Stk10, Optn, Ammecr1l, Grn, Rps19, Serpina3c, Eif3a, Tollip, Dnajb9, Ninj1, Iars1, Map2k1, Get4, Hspb8, Atp6v1h, Serp1, Adh1c, Gem

Down-regulated or lower (375):
Abcb6 Acaa1b Acaa2 Acadl Acadm Acta1 Acta2 Actl6a Adm Adora3 Adtrp Afg3l2 Auh Agrn Ak3 Akr1a1 Akr7a3 Akt1 Alad Aldh3a2 Alg5 Anapc2 Anapc5 Anxa5 Apcs
Apoa2 Apoc1 Apoe Arf4 Arhgap8 Arl2bp Arl6ip5 Asgr1 Atp1b1 Atp5f1a Atp5f1c Atp5f1d Atp5mc2 Atp5mc3 Atp5mf Atp5pb Avpr1a Azgp1 Babam2 Bach1 Bcap31 Bnip3l Bola1 Btbd2 Btf3
C13h1orf115 C1qc C9 Ca3 Calm2 Calm3 Cav1 Cavin3 Ccl6 Cd302 Cd74 Cdipt Cdv3l1 Cfi Cfl1 Churc1 Cidea Cideb Cisd1 Cldn3 Clu Cnp Coa5 Comt Copb2
Cops6 Cops9 Copz1 Cox7b Cp Cpb2 Cr1l Creg1 Cryab Csrp1 Cstb Ctnnal1 Cuta Cxcl1 Cxcl11 Cxcl16 Cxxc5 Cyb5a Cycs Cyp1a2 Cyp2c22 Cyp2c6 Cyp2e1 Dab2ip Ddx24
Decr1 Depp1 Dhrs1 Dnpep Dpp4 Dram2 Dstn Dus1l Dynll1 Ebpl Echdc2 Eci3 Egln1 Egln3 Eif2s1 Eif3h Emc10 Enpep Ephx1 Esd Ethe1 Exosc4 F10 F5 Fam3a
Fbxw5 Fcf1 Fcgrt Flna Fth1 Gbe1 Gc Gclc Gda Glul Gnpnat1 Gsta2 Gstm1 Gsta3 Gstt3 Gtf2h5 Gusb Hadh Havcr1 Helz2 Hmgn1 Hmgn3 Hnrnpa1 Hnrnpm Hp Hsbp1
Hsd17b6 Hspa8 Hspe1 Ilk Irf1 Irf7 Isyna1 Itih3 Itm2c Jagn1 Khk Pnp Lage3 Lcn2 Ldhal1 Lgals3 Lhpp LOC100125365 LOC100910973 LOC120101643 LOC120102456 LOC685548 Lsm5 Lsr Lurap1l
Macroh2a1 Mal2 Maob Map2k5 Mgat1 Mgat4b Mgst1 Micos10 Mif Mpc1 Mpnd Mrpl16 Mrpl28 Mrps12 Mrps7 Msrb1 Mtarc2 Mtmr11 Mxd4 Myadm Naxe Ncln Ndfip1 Ndufa3 Ndufa5
Ndufaf8 Ndufb7 Ndufb8 Nedd4 Nedd8 Net1 Nfe2l2 Nipsnap1 Nipsnap3a Nit1 Nme3 Npm1 Nr0b2 Nubp1 Oas1k Orm1 Osbpl9 Osgin1 Pah Palm2akap2 Pcbp1 Pck1 Pdia5 Pdlim1 Pdlim5
Pecr Pgam1 Pgrmc1 Phb2 Pigr Pkig Pkp2 Plaat3 Plat Plbd2 Plcg1 Plpp2 Pnrc1 Pon1 Prdx1 Prdx2 Prelid1 Proc Psma5 Psmb10 Psmb3 Psmb7 Psmb9 Psmc2 Psmd2
Psmd5 Psme1 Psme2 Psme4 Psmg1 Ptcd3 Ptgr1 Ptpn21 Pttg1ip Rab17 Rack1 Rarres2 Rbis Rbp1 Reln Rexo2 RGD1561181 RGD1564906 Rhoc Rhog Rnase4 Rnaset2 Rnf114 Rnf128 Rnls
Rpl39 Rpl6 Rps11 Rps15 Rps17 Rps8 Rras RT1-Da S100a16 Sdf4 Sdhb Selenbp1 Selenof Selenop Selenow Serpina10 Serpina3n Serpinb9 Serping1 Sh3bgr Slc16a3 Slc22a1 Slc22a18 Slc25a3 Slc39a4
Slc40a1 Smpd1 Sms Snx3 Sod2 Spp2 Sptbn1 Sqor Srd5a1 St3gal6 Stap2 Stat3 Stmp1 Stradb Sult1a1 Swi5 Tagln Tagln2 Taldo1 Tbca Tceal9 Tes Tgm2 Tm4sf4 Tmed10
Tmed9 Tmem14c Tmem176a Tmem205 Tmem223 Tmem43 Tmem50a Tnfrsf12a Tomm22 Tpt1 Trak2 Tram1 Trap1 Tsen34 Tspan3 Tst Ttyh3 Tuba1b Tubb4b Tubb5 Txn1 Txndc15 Tyrobp Ube2l6 Ube2r2
Ubl3 Ugdh UGT1A6 Ugt2b15 Uqcrc2 Uqcrh Urah Urod Use1 Usp14 Usp18 Usp5 Vdac2 Vmp1 Vps25 Vps9d1 Vtn Wbp1l Wfdc2 Xpo7 Yipf1 Yrdc Ywhah Zfp36l1
